Set: PTPN12
Species: Homo sapiens
Database: Harmonizome dataset LINCS L1000 CMAP CRISPR Knockout Consensus Signatures
Description: protein tyrosine phosphatase, non-receptor type 12. The protein encoded by this gene is a member of the protein tyrosine phosphatase (PTP) family. PTPs are signaling molecules that regulate a variety of cellular processes including cell growth, differentiation, mitotic cycle, and oncogenic transformation. This PTP contains a C-terminal PEST motif, which serves as a protein-protein interaction domain, and may regulate protein intracellular half-life. This PTP was found to bind and dephosphorylate the product of the oncogene c-ABL and thus may play a role in oncogenesis. This PTP was also shown to interact with, and dephosphorylate, various products related to cytoskeletal structure and cell adhesion, such as p130 (Cas), CAKbeta/PTK2B, PSTPIP1, and paxillin. This suggests it has a regulatory role in controlling cell shape and mobility. Alternative splicing results in multiple transcript variants encoding distinct isoforms. [provided by RefSeq, Oct 2008] (NCBI Entrez Gene Database, 5782)
Link: https://ncbi.nlm.nih.gov/gene/5782
Set type: gene perturbation
Association: gene-gene associations by differential expression of gene A following perturbation of gene B
Measurement: gene expression by L1000 assay

Increased expression (249):
TSPAN13, BTG3, ITM2A, TWIST1, CYP4B1, ATF3, ZNF395, SIK1, RPS4Y1, MAL, CD40, PRAME, DHRS2, EIF1AY, CD52, SRPX, SNAI2, RGCC, IL13RA2, ARNT2, RFX5, SFTPB, STXBP6, SCGB1A1, PFKP,
MT1M, ALDH1A2, FN1, ADGRG2, NEFH, CAV1, LAMP3, KLF6, HPGD, KDM5D, MYH10, FOSB, MECOM, ITPR3, GPC3, EGR2, MAGEA3, SFTPD, GUSBP3, ZBTB35, MBOAT7, EGFL6, SELL, PLCXD1, IGSF3,
NVL, GSTM3, KRT13, DUSP2, ANOS1, HS2ST1, ARG2, DDX21, FGFR1, CD83, CD99, CNPY3, NLRP2, HOXB6, MFAP4, RHOBTB3, ADM, SFTPA2, ID3, CADM1, CHI3L2, GCHFR, MAN2A1, SCNN1A, DPYSL3,
LAMB3, ICAM2, CD69, COLEC12, EPYC, BEX4, OXCT1, PLA2G4A, GSTO1, ENPP1, DNMT3A, GAPDH, LAMA4, BMP2, FKBP4, TCP1, PIEZO2, CLEC2B, AASS, MOXD1, B4GALT6, HOXB2, HEATR1, BAALC, NR4A1,
HPRT1, BPIFA1, DUOX1, CXCL2, HSPB8, PLEKHM1, ARMCX2, LGALS3BP, DPT, STAT6, ADPRM, SNHG14, FGFR2, SLC16A1, WFDC2, STEAP1, GJA1, NTS, CHKB, POPDC3, DDX3Y, NUDT9, TSC22D1, PDZD2, CDC6,
VLDLR, DKK2, FABP4, CHN1, SPINK2, SFN, PAQR3, FAM13A, CCK, SELENBP1, GINS4, HK2, FTH1, WASF2, SCGB2A1, CASP8, S100A7, CCNB1, CLCA4, LIMS1, STATH, ZFPM2, ORC1, ANKRD1, TFRC,
RRAD, PSMD5, LEF1, HSPD1, PTHLH, VCL, TCF21, NELL2, CHRDL1, FAT4, CPB1, SLC25A46, TIPIN, MEIS1, SNAP23, MAST4, PLP1, DYRK3, POLR3G, TNFSF4, RGS13, COL11A1, GARS1, LTF, UGT2B17,
TMEFF1, ADH1B, CDC42SE1, MAGEA12, LAMA3, AGPAT5, RAB11FIP1, DAPK1, NIT1, RHOB, MREG, GALNT12, PGC, CYP26B1, STAM, RPIA, MAT2B, FAM169A, SV2A, DFFA, GGH, EPAS1, KYNU, FOXE1, TMSB15A,
BIRC3, TACC1, TOX, UBE2E1, P4HA2, FKBP1A, ARL14, ME2, MCM10, CAVIN1, H1-2, CDCA3, FABP5, HINT1, NKX2-1, PHACTR4, CDC42, E2F8, CCT8, RERE, BANK1, NEDD9, RXYLT1, SKA1, CLPX,
MERTK, HNRNPA1, ANXA1, NMU, PLEKHO1, CHEK1, PPP1R15A, PTDSS1, ABITRAM, DHRS9, SPRY1, SORD, KLHL21, ELF4, MFHAS1, PBK, CHAC1, MFAP2, SLC38A2, POLR3C, DDR2, PFAS, DCK, CD2AP

Decreased expression (250):
PTPN12, NKG7, TARP, SOX9, CXCL12, OLFM4, PDGFA, GSAP, XIC, PLAT, CST7, CCL5, IFITM1, PLAAT3, TIMP1, NPRL2, LGALS3, LGR5, IGFBP5, BBOX1, GNLY, AUTS2, FCER1G, ANPEP, ELF5,
EPS8, VCAM1, FCGR2A, GATM, MNDA, KRT23, FCGR2B, GNG11, IFITM3, SFRP1, PRF1, CX3CR1, HTRA1, SLC37A4, TMEM176B, CCDC92, CXCL14, ID4, PDZK1IP1, GOLGA8H, FIS1, IFITM2, ABCC3, RIN2, S100P,
RNASE3, HIP1, CAST, ECHDC2, MS4A3, PUF60, RNASE2, TCN1, TST, PF4, MXRA7, CHD7, ADAP1, ACSL1, XYLT1, CXCR4, SMC1A, DACH1, RAMP1, H1-0, GRIA2, ITGAM, MMP7, CLDN3, PTCH1,
MYO1F, F12, TARBP1, HMGCS1, PODXL, C1S, KLRK1, ANKRD10, DEPTOR, LSM5, CTSD, TMEM176A, PLK2, LITAF, FGF1, AGT, MST1, SCD, TENT5C, RNF167, ELANE, CLU, MYO6, LGALS4, GABRP,
LOXL1, TTC38, PHLDA1, CD8A, SPOCK1, PDGFD, SLC4A4, DPEP1, GZMB, IDH2, SAT1, AZGP1, REG3A, ALDOB, GZMK, RAD23B, S100A6, PPP2R2B, RAP2A, FGF13, REPIN1, SULF1, GZMH, RAB20, SDC1,
MBL2, MYL1, LGALS1, CRISP3, TFF1, RUNX3, SLC24A3, ASAP2, XCL1, C1R, PLPP2, CTSG, ABCA2, ALAS2, GGT5, CRYAB, CDH1, CCL4, PTPRK, TESC, CDH2, LY6E, PSTPIP2, TYROBP, CTSW,
MFAP3L, GZMA, ZBTB18, AOAH, FJX1, ERBB4, GAREM1, IFIT2, TSPAN4, RNF19B, APOC2, TM7SF2, PLCB3, IGFBP2, RETN, KHK, KLK6, ALDH4A1, C2CD2, HCK, REG1B, GALNT3, TGFA, NDRG2, ENC1,
PAN2, AMACR, FKBP9, TOX3, TBL1X, UGDH, AKAP8, RAP1GAP2, TRIM8, MGP, CRISPLD2, SLC47A1, KLRD1, ADCY9, GDPD5, SPRY2, DDAH1, TMOD1, PTPRN2, AZU1, PLEK, ENPP4, BIN1, ACTN4, SERPING1,
JAG1, FOXC1, NEAT1, DPY19L1, ERBB2, ARG1, SPINK4, SNCA, AQP1, BGN, MAGEF1, AKT3, ALDH8A1, ST6GALNAC2, C3AR1, CTNND2, LYST, PADI2, ENPEP, FGL2, NIBAN1, MMP1, CTBP2, DPYSL2, RAPSN,
SPON2, RAB8A, TBX21, BAMBI, TNFSF10, HOXC10, MXI1, PDGFRB, SELPLG, DECR2, TPPP3, TNKS2, SLC17A3, GOLGA8A, SERPINB6, TNFAIP6, GLYAT, TACSTD2, TRIM29, SPATS2L, ITGAV, KCNJ15, EPHX1, ARPC1B, HNRNPH2
